# Class Gata3 Reprograms Gain GSE99479 1

Organism: Homo sapiens
Source: Enrichr library RNAseq Automatic GEO Signatures Human
Set type: genes differentially expressed between conditions of a GEO RNA-seq study

Up-regulated or higher (250):
AARS1, ABCC3, ACADVL, ACER3, ACSL4, ACTA2, ADGRE5, ADGRL2, AFF3, AHNAK2, ALCAM, ANTXR1, ANXA1, APOL6, AQP1, ASS1, AUTS2, AZGP1, B2M, BACE2, BAZ2B, BCAN, BCL2, BDKRB2, BMPR1B,
BOC, BST2, BTG1, BTG2, CAVIN1, CCDC88A, CCN1, CD109, CD36, CDC42EP3, CDH3, CDKN1A, CHD5, CHN1, CITED2, CLEC3A, COL11A1, COL21A1, COL27A1, COL5A2, CORO1C, CPNE1, CPVL, DDX60, DDX60L,
DERA, DHX58, DIP2B, DKK1, DLX1, DTX3L, DTX4, EGLN3, EHD2, EIF2AK2, ENC1, EPB41L2, ERAP1, ESYT1, FAM171B, FAS, FAT1, FAT2, FGFR1, FKBP10, FLNA, FLRT3, FRMD6, FSTL1, GABARAPL1,
GGT7, GJA1, GLG1, GLT8D2, GNG12, GRAMD2A, GSE1, HDAC7, HDAC9, HELZ2, HERC6, HLA-B, HLA-C, HLA-E, HMGCLL1, HSPG2, HTRA1, ID3, IFI27, IFI30, IFI35, IFIH1, IFIT1, IFIT2, IFIT3,
IFIT5, IFITM1, IFITM2, IFITM3, IGFBP7, IKBIP, IRF9, IRS1, ITGA3, ITGA6, ITGB6, ITM2A, ITPR1, JPH2, KAZALD1, KCNB1, KCNJ2, KIAA1671, KIRREL1, KITLG, L1CAM, LAMB1, LAMC2, LAMP3, LAP3,
LGALS3BP, LIMCH1, LMO4, LY6E, LYPD6B, MATN2, MBNL1, MBP, MCAM, MCC, MCM3AP, MDGA1, MMRN2, MSRB3, MX1, MYO18A, MYO1B, NABP1, NCMAP, NQO1, NTN4, NUDT4, NYNRIN, OAS1, OAS2,
OAS3, OASL, OPTN, PADI3, PAMR1, PARP12, PARP14, PARP9, PARVA, PCNX1, PDE4D, PDGFC, PELI1, PIK3R1, PLAAT4, PLCE1, PLEKHA2, PLSCR1, PLXDC2, PPM1H, PPP3CA, PRNP, PRSS23, PSAT1, PSMB8,
PSME2, PTGER2, PXDNL, PXN, R3HDM2, RANBP2, RAPGEF3, RBBP8, RIGI, RNF145, RSAD2, SACK1F, SAMD4A, SAMD9, SAMHD1, SCARB1, SDC3, SEMA3E, SERPINA6, SF3B3, SKAP2, SLC12A6, SLC39A8, SLC48A1, SLC4A7,
SLC6A14, SLITRK6, SP100, SPARC, STAT1, STAT2, SULF1, TAP1, TFCP2, TGFBR3, TGIF1, TIMP2, TIMP3, TLL1, TMBIM1, TMC5, TMEM164, TMX4, TNC, TNFAIP2, TNFSF10, TNS2, TP63, TRANK1, TRIM21,
TRIM29, TRPV3, TSPAN1, TTC21B, TUBB2B, TWIST1, UBA7, UBE2L6, USP18, VCL, VSTM2A, VWA5B2, WLS, WT1, WWOX, XAF1, XAGE1A, XAGE1B, XK, ZFP36L1, ZFX, ZNF512, ZNF518B, ZNFX1, ZWINT

Down-regulated or lower (250):
ABAT, ABCA12, ABCC11, ABCC12, ACLY, ACSS1, ADRA2A, AK4, ANO1, ANXA6, ANXA9, AOPEP, AREG, ARGLU1, ARHGEF7, ARL4D, ARRB1, ARV1, ASAH1, ATP1B1, ATP5MC1, ATP6V1B2, B4GAT1, BHLHE40, BNIPL,
BROX, C5orf34, C9orf152, CADM1, CANT1, CAP2, CCL28, CCNG2, CCNO, CD55, CD74, CDC16, CDC20B, CDC42SE1, CDV3, CENPF, CERS2, CGGBP1, CGREF1, CHAMP1, CLN8, CLPTM1L, CLSTN2, CLU, COL12A1,
CRAT, CREB3L4, CTSB, CTSF, CUL4A, DBNDD2, DCP2, DCUN1D2, DHFR, DIAPH3, DLAT, DLG2, DNAJA4, DNAJC3, DSTN, DTL, EFHD1, EFNA3, EHD4, ELF5, ELL3, EPB41L3, EPHA4, ERGIC1, ESR1,
EXOC3, EXOC8, FAM111A, FAM111B, FARP1, FBP1, FDFT1, FKBP4, FLT4, FN3K, FOXA1, GASK1A, GASK1B, GFM1, GGPS1, GHR, GLB1L2, GLUL, GNG11, GNPAT, GPC6, GPHRA, GPNMB, GPR137B, GRB10,
GRIK4, H3-3A, HMGCS1, HS6ST3, HYLS1, IARS2, IGF1R, IGFBP4, IGSF3, IL6ST, ITPKB, JAK1, KCNK1, KCNK2, KCNK5, KCNMA1, KCTD3, KHDC4, KIAA0040, KRT23, LAMP1, LARGE1, LEPR, LMX1B, LPCAT1,
LRIG1, LRRN3, LTAP1, LUC7L3, LURAP1L, MACIR, MAGED2, MAN1B1, MAP6D1, MAPT, MGP, MICU2, MKX, MRPS21, MSX2, MTND2P28, MTREX, MTURN, MUC1, NBPF15, NCAM2, NDFIP2, NEK2, NEU1, NEURL1B,
NKAIN1, NNT, NPY1R, NRBP2, NSUN5P1, NXPH3, OLFM1, OSGIN2, PAIP1, PAK2, PARP1, PBK, PBX1, PCCA, PDCD6, PEX11B, PGR, PHACTR1, PIAS3, PIP, PLEKHG4B, PLXND1, PMPCA, PPP1R3B, PRLR,
PROM2, PRPF3, PSEN2, PTGER4, PTGES, PXMP4, RAB18, RAB29, RABL3, RAP2A, RBM20, RBM24, RBM26, REEP5, RESF1, S100A10, SASH1, SATB1, SCARA3, SDHA, SELENBP1, SEMA3C, SEPTIN8, SERTAD4, SFXN2,
SHOC2, SLC12A7, SLC16A6, SLC40A1, SLC7A8, SLC9A2, SLC9D1, SMYD2, SNX18, SNX24, SORD, SOWAHA, SPINK5, SPINT1, SRP9, ST6GALNAC2, STARD13, STC1, STC2, STK24, TAF5L, TAGLN2, TCEA3, TEX30, TFAP2C,
TFDP1, TFRC, TM9SF2, TMPRSS13, TMX2, TOMM20, TPP2, TRIL, TRIP13, TTC14, TTC39B, TUBGCP3, UAP1L1, UBAC2, UBL3, UPF3A, VAV3, VEGFB, VEPH1, VIPR1, VPS26B, WIPI1, WWC1, WWC3, ZBTB35

Study: GSE99479
